Organism: Mus musculus
Source: Enrichr library Drug Perturbations from GEO
Set type: genes differentially expressed after treatment with a drug or compound
Resource: http://www.ncbi.nlm.nih.gov/geo/

Up-regulated or higher (291):
1810065E05Rik Abcd3 Abcg2 Aco2 Acox1 Actr3 Agr2 Ahsa1 Akr1c12 Akr1c13 Aldh9a1 Aldoa Aldob Anxa1 Anxa3 Anxa4 Apoc2 Aqp4 Aqp8 Atp5f1a Atp5f1b Atp5f1c Atp5mc1 Atp5me Atp5mf
Atp5pb Atp5pf Atp5po BC094435 Bsg C1qbp Cacybp Calm1 Calm2 Calml4 Calr Canx Cbr1 Cct2 Cct5 Cct6a Cct7 Cd177 Cd74 Cdh17 Ces2c Ces2e Chchd10 Chordc1 Ciao2a
Cisd1 Clptm1l Coa3 Cox14 Cox4i1 Cox5a Cox6c Cox7a2 Coxfa4 Creld2 Cyc1 Cyp2c65 Cyp2c68 Cyp3a13 Cyp4f14 Dbi Ddc Ddx39a Degs2 Dnaja1 Dnajb11 Dpep1 Dstn Dynll1 Edf1
Eef1b2 Eef1g Eif3g Eif4a1 Eif4g2 Eif5a Elovl1 Emp1 Eno1 Eno1b Erdr1x Ethe1 Fabp2 Fabp6 Fam162a Fkbp4 Fkbp5 Ftl1 Fxyd3 Gale Gapdh Gcg Gcsh Cycs GM20253
Gm3579 Gm5805 Gm6788 Gm8203 Gm9790 Gna11 Got1 Gpi1 Gpr15lg Gps1 Gpx2 Gpx4 Gsta1 Herpud1 Hnrnpab Hsd17b2 Hsp90aa1 Hsp90ab1 Hsp90b1 Hspa1b Hspa5 Hspa8 Hspd1 Hspe1 Hsph1
Idh1 Idh3b Ifrd1 Insl5 Krt19 Krt20 Ldha LOC630855 Lpcat3 Ly6c1 Ly6m Lypla1 Manf Maoa Mdh1 Mdh2 Mep1b Mgat4c Mgst1 Mgst3 Mid1ip1 Mien1 Mif Mptx1 Mrfap1
Mrpl12 Mrpl20 Mrpl30 Mrps34 Mt1 Mt2 Mtm1 Naa38 Naca Nadk Nars1 Ndufa11 Ndufa8 Ndufa9 Ndufab1 Ndufb10 Ndufb8 Ndufc1 Ndufc2 Ndufs1 Ndufs2 Ndufs3 Ndufs7 Ndufs8 Nme1
Nme2 Odc1 Ostc P4hb Pcbp1 Pde9a Pdia3 Pfn1 Pgam1 Pgd Pgk1 Pglyrp1 Pgp Phb1 Phb2 Ppa1 Ppib Ppp1ca Prdx1 Prelid1 Prelid3b Prom1 Psma3 Psmb3 Psmb7
Psmc2 Psmc4 Psmd14 Psmd2 Psmd6 Ptges3 Pyy Rab5if Ran Rars1 Reg4 Retnlb Rfk Rpl10 Rpl10a Rpl11 Rpl13a Rpl27 Rpl35 Rpl38 Rpl6 Rpl7 Rpl7a Rplp0 Rpn1
Rps15a Rps16-ps2 Rps18-ps6 Rps27l Rps8 Rpsa S100a10 S100g Samm50 Sar1b Scd1 Scd2 Sdcbp2 Sdf2l1 Sdhb Selenop Selenot Serp1 Set Sfn Sgk1 Sgk2 Skp1 Slc2a1 Slc35b1
Slc39a4 Slpi Snx3 Acat2 Spcs2 Spcs3 Spink1 Spink4 Sprr1a St3gal4 St6galnac6 Stip1 Taf9-ps Tax1bp3 Tcp1 Tfg Tfrc Timm13 Timm23 Tkt Tma7 Tmem126a Tmem14c Tmem98 Tmigd1
Tmsb10 Tmt1b Tmx2 Tomm5 Tomm6 Tpi1 Uqcr11 Uqcrb Uqcrc1 Uqcrc2 Uqcrfs1 Uqcrh Vcp Ybx3 Ywhaz Zg16

Down-regulated or lower (309):
Nr4a1, Erbb3, Muc17, Gsn, Rtp4, Dusp6, Ccni, Ptms, H4c3, Crip1, Suclg1, Sprr2a1, Bmp2, Cldn8, Klf4, Thbs4, Txnip, Sptbn1, Il18, Csrp2, Rhoc, Stk25, Oxct1, Rpl28, Bex1,
Hes1, Vmp1, Cdh1, Ifi30, H2ac23, Usp18, Slc26a2, Oas1a, H3f3b, Syap1, Eif2s2, Atp5mk, Ggh, Abcb1a, Pigr, Mapk13, Parp9, Sema4g, F11r, Cmpk2, Arhgap21, Trim17, Tmbim1, H3f3a, Edn1,
Selenbp1, Plce1, Bspry, Papss1, Lypd8, Dync1h1, Aldh1b1, Rhoa, Cdk1, Rpl37a, Nt5c3, Arpc2, Appl2, Ctse, Shisa5, Aoc1, AW112010, Prdx6, Rnaset2a, Fxyd4, Rhob, Tapbp, H2ax, GM19558, Trim25,
Ifih1, Cyba, Gde1, Oat, Thbs1, Glul, Gm3150, Hoxb13, Ero1a, Mep1a, Rpl22l1, H2bc4, Eppk1, Id1, Slc37a2, Cela1, Tmc4, Wsb1, Lgals3bp, Elob, Prkcd, Psme2, Tff3, Atf3, Fkbp9,
Snx2, Saa1, Adh1, Pcbp2, Irf1, Cdhr5, Egr1, Ivns1abp, Gm2710, Cd9, Nupr1, Acsm3, Phgr1, Ca2, Retreg1, Clint1, Pmaip1, Myh9, Psme1, Laptm4a, Ccnl1, Zfand5, Tceal9, Lgals9, Irf7,
Rpl23, Ifit1, Gsdmc, H2bc13, H4c2, Ptp4a2, Tmsb4x, Klf6, H1f0, Prss30, Gas6, Tgm3, Ier2, Pllp, Rps28, Slc5a8, Cyp2c55, Edn2, Slc26a3, Elf3, Hmgcs1, Sult1d1, Ifit2, Tmem45b, Slc25a36,
Cox7a1, Plac8, H2-T23, Pptc7, Parp14, Ak3, Sycn, Fam3d, Rpl26, Slc25a3, Lad1, Rab6a, Dusp1, Nherf1, Slc12a2, Krt18, Ifit3, Dek, H2ac25, Ano1, Cyfip1, Cxcl10, Ets2, Rpl17-ps9, Hexb,
Ndufa1, Cox6a1, Peli1, Cyp2s1, Hnrnpd, D17H6S56E-5, Smad4, Igtp, Ccnd2, Bag1, Cdc50b, Hmga1b, H3f5, Acly, Malat1, Rps3, Acss2, Ubc, Parp12, Oasl2, Rasd1, Ahnak, Slc6a14, Gpr137b-ps, Npc2,
Tmbim6, Hao2, Dio1, Junb, Cpne3, Xist, Smc4, Tspan3, Rpl31-ps12, Ube2c, Ubald2, Irgm1, Sult1c2, Slfn3, Areg, Lsr, H2ac18, Slc6a8, Rnasel, Hbegf, Jun, Irgm2, Slfn4, Gm4076, Fos,
Klf9, Sectm1b, Net1, Tes, Chgb, Neat1, Trim2, Stat1, Slc20a1, B4galt1, Cept1, Arl4a, St14, Scamp1, Wfdc2, Ca4, Eno3, Dmbt1, H1f2, S100a14, Sult1a1, Mki67, Top2a, Ms4a8a, Isg15,
Cyp2d34, Nfkbiz, Stmn1, Ctss, Pdzk1ip1, Abat, Itih5, Elf1, Pnpo, Sval1, Chmp4b, Tm4sf20, Paip2, Hoxa11os, Selenom, Rsad2, Srsf5, Osbpl2, Upp1, Jund, CLCA4, Gm12481, Zfp36, H2az2, Muc13,
Smpdl3a, Cldn23, Spint2, Gbp2, Macroh2a1, Myo15b, Myo1d, Slc16a1, B2m, Tgoln1, Uba52, Klf5, Ptprf, Rsrp1, S100a6, Btg2, Rdx, Oasl1, Rpl23a, Hid1, Guca2a, Wasf2, Rab5a, Creb3l1, Smagp,
Cd2ap, Pmp22, Krt8, Serpinb1a, Clk1, Rhpn2, Ccl6, Vdr, Slc60a1

Gene set: ursodeoxycholic acid 31401 mouse GSE21266 sample 2492
Study: GSE21266
